Organism: Homo sapiens
Source: Enrichr library LINCS L1000 Chem Pert
Set type: genes differentially expressed after treatment with a drug or compound
Resource: https://clue.io/

Up-regulated or higher (137):
AAGAB, ABCD3, ABCF2, ACAA2, ACSBG1, AFF1, AHNAK, AIMP2, AKR1B1, ALMS1, AP1M2, AQP7, ARIH1, ASCL3, ATG4A, ATP6V0A2, ATRAID, ATRX, BBIP1, BCLAF1, BHMT, BMP1, BMP10, BTF3P11, C1orf35,
CACNG4, CALM1, CASP1, CCDC170, CCHCR1, CD36, CD84, CDC40, CDK10, CDK17, CDV3, CEP131, CHRNA9, CHST3, CIZ1, CLDN15, CLDN7, CNMD, COPZ1, COX7C, CPA2, CREM, CTSS, CYP2A6, CYP51A1,
DGCR11, DNASE1L1, DSG2, DTNB, ECEL1, EDRF1, EHD3, EIF2B3, EMC7, EPOR, EZR, FAM149B1, FAM20B, FBN1, FOXN3, GAA, GAL, GUCY1A1, H2BC4, HEBP1, HLA-DOA, HLA-DRB6, HLF, HLTF, HOMER2,
HOXA10, HRC, IFNGR1, IKBKB, IKBKE, ITGA8, IVD, KATNA1, KDM5A, KIF2C, LAMB4, LAMC3, LDB3, LINC01565, LINC01587, LMO4, MAP2K3, MAPKAPK5, NALF1, NPC1, NTRK2, NUDT21, NUDT9, OGFOD1, PHKB,
PLXDC1, PLXND1, PNOC, POLR1HASP, PPARG, PPP1R14B, PPP2R5D, PRPF18, PTPN1, PXN, RAE1, SGF29, SH3BP5, SLC14A2, SLC26A1, SLC5A6, SMYD3, SPPL2B, SYK, TASL, TLL2, TMT1A, UMPS, UTP25, XBP1,
ZNF512B, ZNF821, ZNF839, ZNF84, ZNF93, ZNHIT1, ZNRF4, ZP2, ZPBP, ZRSR2, ZYX, ZZEF1

Down-regulated or lower (169):
ABCG1, ACTB, ACTG1, ACVR1, ADAMTS7, ADCK2, ADCY1, AKAP13, AKTIP, ALDH9A1, ALDOA, AMD1, ANKRD12, APMAP, ARHGAP33, ARHGEF7, ARID5B, ARMCX6, ARTN, ASCL1, ATF4, ATN1, ATP2A2, ATP2A3, AURKA,
B3GALT1, B3GNT3, B4GALT7, BAIAP2, BLK, BNC2, BRD3OS, CALCRL, CALM1, CALU, CALY, CAPRIN1, CASKIN2, CASP10, CCDC144A, CCDC15, CCDC91, CCL18, CCL5, CCND3, CCPG1, CD36, CD40, CD81, CDC14B,
CDK1, CDK4, CES3, CHN1, CLEC1B, CLEC5A, CLN3, CLOCK, CLPP, CLTC, CMKLR1, CNOT3, COLGALT2, CRB1, CSGALNACT2, CTRL, DAP, DECR1, DHX9, DICER1, DLAT, DOP1A, DR1, DUSP2, DUSP3,
EHMT1, EMX1, ENPP1, EP300, EPHA3, EPS8, ERG, ERGIC3, EXOC2, FASTKD1, FBXW4P1, FLJ42627, FMO2, FMR1, FN1, FOLH1, FUBP1, GABBR1, GABRA4, GAPDH, GART, GINS2, GNG5, GRIN1, HBB,
HHLA1, HLA-DMB, HLA-DRA, HSPH1, IGFBP1, IGHA1, IL16, IL22RA1, IPO9, IQGAP1, ITGB3, KIAA0485, KIF14, KIR3DX1, KLHL27, KRT12, LAGE3, LBR, LRRC41, LSR, MAGI1, MBNL2, MELK, MTCL1, MYL9,
NALF2, NAV2, NFIL3, NOS3, NPBWR2, NPHP4, NPR2, NR2F6, NRIP2, NRIP3, NRP1, PARP2, PDS5A, PGGHG, PHC1, PLS1, PMP22, PNLIPRP2, POU5F1P4, PREPL, PROS1, PSMA7, PSME1, PSORS1C2, PTPRC,
RETREG2, RPL3, RTN3, ST3GAL6, SYPL1, TARBP1, TM9SF3, TMCO1, TMEM109, TMEM230, TMEM97, TSPAN3, USP14, WASF3, ZNF132, ZNF175, ZNF586, ZWILCH, ZWINT

Gene list: CPC007 A549 24H-ncgc00165289-01-10.0
